3hr gentamicin
Rattus norvegicus, Enrichr library TG GATES 2020

Set type: genes differentially expressed in rat or human cells and tissues after a compound
Resource: https://toxico.nibiohn.go.jp/english/

Genes (95):
Por, Dnajb6, Fam180a, Cdc42ep4, Usp2, Sdc4, Edc3, Slfn3, Alkbh1, Topbp1, Polg2, Mx1, Nfil3, Fan1, Nupr1, Zfp212, Pla2g12a, Enc1, Rt1-ec2, Socs2, RT1-CE5, Edem1, LOC257642, Mfsd2a, Slc25a25,
Rhob, Acox2, Proser2, Ip6k2, Klf13, Mmd2, Osgin1, Irf2bp2, Gskip, Zfp189, Hnrnpu, Bcl6, Cebpb, Gpsm2, Lpin1, Usp18, LOC100912041, Fzd4, C2h4orf46, Nr0b2, Tirap, Gata6, Vcl, Tbc1d14, LOC100910237,
Tsc22d3, Bcl2l11, Vps33a, Igfbp1, Mt2, Zfp354a, LOC102555400, Onecut1, Slc25a32, Spring1, Ahctf1, Rnf125, Rasgef1b, Arl4a, R3hdm2, Nfkbiz, Stat3, Fkbp5, IRGM1, Tstd1, Acot4, Rsrp1, Ccn2, Rgs16, LOC100912093,
Nfe2l2, Fam13a, Nrip1, Ier5, Zfp36l1, Cpne8, Sgk1, Helz2, RT1-S3, Irf7, Clca2, Pdk4, Herpud1, Eif1a, Apol9a, Midn, Il6r, Galnt1, Rtp3, Klf15
